Organism: Homo sapiens
Source: Enrichr library L1000 Kinase and GPCR Perturbations
Set type: genes differentially expressed after knockdown, knockout, mutation or overexpression of the named gene
Resource: https://clue.io/

Up-regulated or higher (300):
MYL9, SPTBN5, PKNOX1, PRAF2, TP63, OR1F2P, BTRC, CNOT4, BSDC1, TAS2R13, TAOK1, OR3A2, AGAP2, HNF1A, TUSC2, HNF4A, DCAF13, RPS27, C6orf47, SARDH, RFC1, F11, TMEM63A, P2RX3, LRRN2,
SLC2A4, EFNB1, MYO7A, UBTF, SLC34A1, BTBD18, ZNF696, GALNT8, MAML1, MAU2, PQBP1, OTOF, CNNM2, MINDY2, BRAP, FLJ11710, SUPT7L, VPS13B, TP53BP1, DBP, CIRSR, NRDE2, NPFF, ZFPL1, FNDC3A,
EIF4EBP2, TRIM62, INE1, CHRNA10, ESS2, AVPR1A, GPR32, RAP1GAP, BBS9, RPL37, PCDHGA8, ARNT, ZNF224, PCDHGA11, PEX16, ACTR8, OVOL1, NENF, TBX4, MROH9, RPL7A, DENND6B, LY6G6E, GTF3C2, OSBPL7,
RPS6, RAB40A, EDA, HLA-DRB6, RPLP2, DDX49, SLC6A2, PRKCSH, MYBBP1A, DAGLA, NEUROG3, NPHP4, AMBRA1, DNAH2, SPAG11B, GOLGA8G, ZNF75D, WRNIP1, NR5A1, MED12, CBFA2T2, LINC02249, KIF17, RPS15, NOP14-AS1,
DCAF4, CHRNE, IQSEC2, NCDN, NYX, MTF1, RALGAPA1, MGAT3, KDM4A, CXXC1, SOCS1, LOC729164, SGCD, ARFGEF2, SIN3B, ATRX, ERBB3, LZTS1, DNM2, PHF3, CNGB1, BBC3, RNF25, BTN2A1, CYTH2,
ADCYAP1R1, RGS6, RNF40, ZSWIM8, LCOR, TSC2, IDUA, TFE3, GCC1, FAM106A, INSL6, IGFBP3, RSF1, ZNF764, C2CD3, GCM1, ACVR1B, ESRRA, C3orf36, IFNA2, GUCY2C, MTRF1L, KDM5A, MAPKBP1, TTLL3,
KATNIP, DGCR6L, SUGP1, MEF2D, EDN2, NEU2, PDE1B, HDAC6, RPL24, PLOD3, RREB1, SLC25A42, NPDC1, ALX3, SYF2, MAGEB3, MCF2, LOC100294145, PLA2R1, DNAJC4, EXOC7, BAZ2A, CREBBP, PLXNB1, TNKS,
MAPK11, KLF17P1, ADCY9, DYM, KEAP1, AGGF1, SSTR3, KIAA1614, KDM5B, IGSF9B, SSH3, PIDD1, BICDL1, PACS1, CEP162, TTLL5, OGFR, VPS53, PTPN1, TMEM127, TSPYL2, STAM2, SDK2, CHMP1B, TREH,
MED9, HES2, DOP1A, KLK13, AKAP5, ZSCAN32, RPS20, GIPR, HLA-DMA, RGS12, GABARAPL3, NXF2, C5AR2, FOXO4, ARHGAP1, RPLP1, HLA-DPA1, BIN3, SCN2B, PPAN, CSPP1, CFAP44, NTN3, L3MBTL1, RIMS2,
RPS13, ZNF440, PCDH11Y, PDLIM4, NXF1, SIX5, TBX2, GON4L, TNFRSF13B, MLLT1, CDC40, CIITA, PODNL1, HBP1, OR11A1, DDB2, DDO, ZNF79, ZCCHC14, ADAMTS7, GAL3ST4, CROCCP3, AVPR2, RBP3, PCDHA10,
OPN1SW, PROS1, CELF3, GARNL3, EMX1, PCDHGC3, GFM1, NCOA3, KCNJ4, CSF2RA, PIK3C3, KCNV1, RPS12, SP2, LOC399904, DYRK1B, CSNK1G1, RIOK2, TPP1, NPHS1, GOLGB1, TAOK2, SLC12A4, KCTD17, CACNA1I,
FGF20, ZNF44, SCAPER, PRX, MSI1, DIS3, CHPF2, TBX1, SPATA6L, ZBTB40, USP22, PHKG2, RPL30, VEZT, MBTD1, TBXA2R, CRX, FARP2, GTF2F1, SIGLEC8, TPT1, IQCH, DMWD, PLXNB3, OR3A1

Down-regulated or lower (300):
AARS1, ABCB8, ABCD4, ABCG4, ABI2, ACRV1, ACSM1, ADAM5, ADAMTSL4, AKIRIN2-AS1, ALDOAP2, AMELY, ANAPC1, ANKMY1, ANKRD34C, ANXA2, ANXA7, ASF1B, ASPM, AURKC, AZGP1P1, BIRC5, BLVRA, BNIP3, BRCA1,
BRF1, BTG4, BUB1, CA14, CABP2, CACNB1, CAMKK2, CCHCR1, CCNA2, CCNH, CCT8, CDC20, CDC25A, CDC25C, CDC42EP4, CDC6, CDCA3, CDK1, CDKL5, CENPI, CENPM, CHAF1A, CHAF1B, CLCN1, CLN6,
CNGB3, CNTN6, COA1, COASY, COX10, CPLX2, CRYBA1, CRYGC, CTNNA3, CUL5, CUTC, CWF19L1, CYLC1, CYREN, CZIB, DARS2, DAZAP1, DCAF15, DCAF17, DCC, DCTPP1, DDX51, DEPDC1, DGKD, DHODH,
DIAPH3, DNAJC8, DSCC1, DTNB, DTYMK, DUS2, DUS4L, DYRK1A, ELAC2, ENOPH1, ENTPD2, ERCC6L, ESPL1, EXOSC2, EXOSC7, EYA3, FAM66D, FANCA, FANCG, FEN1, FGF23, FOXN1, GABRR2, GART, GCNT2,
GDF5, GEMIN2, GEMIN7, GINS2, GJA8, GLRA1, GLRA2, GMEB1, GNAS, GNPDA1, GP5, GP6, GPD1, GPR107, GRIN2D, GRIP1, GSN-AS1, GTF2A2, GTSE1, H2AC16, H2AX, H3C1, H4C13, H4C6, HJURP,
HMGB1, HMMR, HNF1B, HNRNPA3P1, HOXA2, HS3ST3B1, HTR1D, HTR5A, HYDIN, IAPP, ICMT, IGHV5-78, IKZF4, IL12A, IPO9, IRGC, IRS4, ITGAE, ITSN1, JPT2, KCNC2, KCNC3, KIAA0586, KIF11, KIF15,
KIF20B, KIF22, KIFC1, KIR2DL1, KIR2DS1, KIR2DS5, KIR3DX1, KIT, KLHL22, KRT35, KSR1, LGALS13, LIMK1, LLGL1, LOC100130331, LOC100131510, LRRC20, LRRC37BP1, LSM4, LY6G5C, MAP3K10, MAP3K19, MBL1P, MCM10, MED31,
MELTF, METTL5, MIF, MIS18A, MMP27, MPL, MRE11, MRPS14, MRPS34, MTMR8, MXD3, NCAPD3, NCAPH, NCAPH2, NCKIPSD, NDUFB6, NEIL3, NEK2, NF2, NIN, NKX6-1, NME1, NOL6, NRG2, NT5M,
NUP205, NUP54, NUP88, OGFOD2, OPRM1, OR10C1, OR1A1, OR1D2, OR1G1, OR5I1, ORC5, OSGIN2, OTUD7B, PAICS, PCDHA2, PDE11A, PDPR, PEX14, PFDN1, PFKFB1, PHAF1, PIGO, PIMREG, PKMYT1, PLAC4,
PLEKHH3, PLK4, PPP1R2C, PPP1R3A, PRAMEF11, PRDM16, PTPRJ, PYCR3, PYGL, RAC3, RAD51, RAD54L, RBMS2, RDH8, REG1CP, RHEB, RHO, RNF8, ROS1, RPA2, RPL3L, RSU1, S100A5, SETD4, SFI1,
SIGLEC7, SLC11A2, SLC14A2, SLC16A3, SLC19A1, SLC5A7, SMG6, SNRPA1, SNTB2, SPANXC, SPC25, SPX, SRPK1, SRPX2, SRSF7, ST8SIA2, STMN3, SUV39H1, SYDE1, TAS2R4, TEDC2, TEX28, TFAP4, TFDP1, TFDP3,
THAP11, THOC5, TIMELESS, TMEM209, TMPO, TNNI3K, TOP3A, TRAF2, TRGV5, TRIM14, TROAP, TSPY1, TUB, TUBA8, TYMS, UBE2C, UCHL5, UCP3, WDR62, YY2, ZNF442, ZNF480, ZNF771, ZNF821, ZSCAN12

Gene set: SRC knockdown 96h A375
